# M6A Endogenous Retrovirus Transcripts GSE145309 3

Organism: Mus musculus
Source: Enrichr library RNAseq Automatic GEO Signatures Mouse
Set type: genes differentially expressed between conditions of a GEO RNA-seq study

Up-regulated or higher (250):
2510009E07Rik, A4galt, Abca1, Actg1, Adgra3, Adgrb2, Ahdc1, AI464131, Ajuba, Ankrd33b, Anpep, Arhgef26, Arl4a, Asb8, Aspa, Auts2, B4galt1, Bach2, Bahcc1, Baiap2, Bambi, Bmp7, Bnc2, Bpnt2, Btbd3,
Btla, C77370, Cachd1, Cadps2, Casp8, Cbr3, Ccdc136, Ccdc141, Ccn1, Ccnd1, Cd24a, Cd55, Cdhr1, Cggbp1, Ckap4, Ckmt1, Coa7, Col2a1, Cpxm1, Crybg3, Ctbp2, Cxadr, Cyp1a1, Ddit4l, Dglucy,
Dmrt1, Dppa3, Dsg2, Elf1, Elmo1, Emp2, En2, Enah, Epas1, Epb41l4b, Ephx2, Ercc4, Ermp1, Eya1, Fam110d, Fam222a, Fam53b, Fbxo30, Fetub, Foxd3, Foxo3, Frmd4a, Fst, Gad1, Galnt2,
Galnt7, Gja1, Glis3, Grsf1, Gsto1, Hck, Hmga2, Hs6st1, Hunk, Igf2bp2, Igf2r, Igfbp5, Ipmk, Irf2bp2, Itgb5, Jmy, Kank1, Kank2, Kdr, Kif26a, Klf2, Klf3, Klhl22, Klhl42, Lats2,
Lef1, Lrrn2, Lxn, Ly6a, Man1a2, Man2a1, Mb21d2, Mfsd1, Mgat5, Mims1, Mllt6, Mmrn2, Mok, Mrpl43, Mrps2, Mtcl1, Mterf4, Mtx3, Mycn, Myef2, Naa30, Nck2, Nefl, Nhsl3, Niban1,
Nin, Ninl, Nol4l, Notch1, Notch2, Notum, Nptx2, Nr0b1, Nr2f2, Ntn1, Parm1, Parp12, Pdgfc, Pdzd7, Pex13, Pfkm, Pglyrp1, Phldb2, Pias3, Piga, Pik3r3, Pitpnm2, Plbd1, Plcl2, Plec,
Plekha6, Plekhm3, Plk2, Pof1b, Poglut3, Polr1g, Pramel12, Mbp, Pkd2, Prpf39, Ptch1, Ptgr1, Ptpn14, Ptprg, Ptprj, Rab38, Rex2, Rgma, Rhob, Ripk1, Ror2, Rpe, Rpl39l, Rragd, Sall3,
Satb1, Scara5, Scarb2, Sema4b, Serpinb6c, Sesn3, Setdb1, Setx, Sfrp1, Sfxn3, Sh3bp4, Shroom3, Six1, Ski, Slc16a9, Slc30a1, Slc38a2, Snx18, Sox4, Spata13, Ssh1, Styxl2, Syce1, Tasor2, Tbc1d10b,
Tbc1d8, Tbcc, Tbx15, Tcf12, Tdrd12, Tdrp, Tenm4, Tgfbr2, Tk1, Tle1, Tmem132a, Tmem64, Tnfrsf19, Tnrc18, Tor1aip2, Tpbg, Tpst2, Trak1, Trim13, Trim16, Trim26, Trim8, Trp53rkb, Trps1, Tshz1,
Ttc28, Ttll4, Ttn, Uba1y, Uhrf2, Vcan, Vwa5a, Wwtr1, Ythdf2, Zbtb1, Zbtb10, Zbtb7c, Zcchc3, Zdhhc9, Zfp148, Zfp229, Zfp553, Zfp600, Zfp652, Zfp951, Zfp980, Zfp993, Zic3, Zkscan17, Zyg11b

Down-regulated or lower (250):
A2m Aars1 Abcb1a Abcb1b Abcg2 AC152063.15 Acap1 Adgre5 Adgrl1 Agpat3 Aire Aldh18a1 Aldh1l1 Apela Aplp1 Apod Arhgap45 Ash2l Asns Atp1b2 Atp6v0a1 Atp6v0e2 Atp8a1 Atxn7l3b Aup1
B4galnt3 B4galnt4 Bcam Bex1 Bex2 Bex4 Bid Brk1 Bst2 C2cd5 Cald1 Caprin2 Cars1 Cavin1 Cbs Cct7 Cdk18 Cers4 Chmp3 Cldn4 Cmas Cmklr1 Cnn2 Col18a1 Copg2
Creld1 Cripto Csrp2 Dcbld1 Ddx19b Dera Dguok Dhdh Dnah8 Dnmt3l Dusp9 Ece1 Emg1 Eno1 Ergic1 Etv4 Ezh2 Fah Fam234b Fblim1 Fcho1 Fgf10 Fhl1 Fkbp5 Flot2
Foxp4 Foxred2 Frmd4b Fxyd6 Fzd10 Gadd45a Gars1 Get3 Glipr2 Gm45038 Gng3 Gnpat Gpc3 Grb7 Grhl3 Hdhd5 Hebp1 Hibadh Hmga1 Hmox1 Hook2 Hps1 Ifit1bl2 Il6ra Isy1
Jak3 Jam3 Kbtbd11 Khdrbs3 Kit Krt42 Lama1 Lamc2 Lck Ldha Lefty2 Lhpp Lin28a Lpcat3 Lrrc2 Lsm8 Ltbp4 M6pr Macroh2a2 Mad2l1 Manba Mapt Mars2 Mcm2 Mdk
Mfge8 Mmp14 Mmp17 Mob1a Msmo1 Mthfd1l Mthfd2 Mtmr14 Mtmr7 Mvd Myh13 Myof Nae1 Nasp Ncapd2 Nfu1 Nkx1-2 Nmnat2 Nos1 Nova2 Nt5dc2 Nup210 Nupr1 Nxn Opa3
Padi2 Palm3 Parvb Pcgf1 Pcolce2 Pcsk6 Pcyox1 Pecam1 Pfkl Pfkp Ggt1 Pgk1 Pianp Pimreg Pitrm1 Pkd2l1 Pla1a Plagl1 Plekha8 Pltp Pnma6e Pole4 Polr1a Primpol Prmt7
Prrg3 Psat1 Ptcd3 Rab11fip5 Rab7 Rac2 Rad23a Rasgrp2 Rhox5 Rimklb Rnf17 Rnf181 Ruvbl1 Sec61a1 Sema4f Sfmbt2 Sft2d2 Shkbp1 Shmt2 Skap2 Slc16a3 Slc25a13 Slc2a1 Slc2a3 Slc30a2
Slc38a1 Slc39a4 Slc68a1 Slc7a3 Slc7a7 Smim10l1 Smo Smtnl2 Snd1 Snhg11 Snrnp27 Sohlh2 Sox13 Stag3 Suclg1 Suclg2 Syce2 Sympk Syngr1 T Tafa4 Tagln2 Tbc1d16 Tcl1 Tdgf1-ps1
Tead4 Tex261 Tigar Tmbim1 Tmem209 Tmsb4x Tnpo3 Tpm4 Tprkb Trappc6a Trh Trib3 Tspan13 Tspyl1 Tuba3a Uba3 Uchl1 Uchl3 Upp1 Vwf Xlr3a Zc3h13 Zc3hc1 Zfp239 Zyx

Study: GSE145309
